Organism: Homo sapiens
Source: Harmonizome dataset CMAP Signatures of Differentially Expressed Genes for Small Molecules
Set type: small molecule perturbation
Association: gene-small molecule associations by differential expression of gene following small molecule perturbation
Measurement: gene expression by microarray

Increased expression (100):
ABHD3, ADCY7, ADM, ANG, ARFGAP3, ASPH, BAG2, BST2, C3orf18, CCNG2, CEP295, CHORDC1, CRY2, CSRP2, CUL7, DDIT4, DDX60, DHRS2, DNAJA1, DNAJB1, DNAJB4, DNAJB5, DNAJC12, EDEM1, EDRF1,
ENTPD7, ERO1B, ERP44, FGFR2, FKBP14, FNDC3B, GLRX, HERPUD1, HMOX1, HSP90B1, HSPA1A, HSPA4L, HSPA6, HSPH1, HYOU1, ICA1, IFI27, IFI6, IFIT1, IFITM1, IFT27, ING4, ISG20, JAG1, KLK6,
MANF, MAP2K5, MBNL2, MKNK2, MLLT11, MTUS2, NAP1L2, NBL1, NEAT1, NUCB2, P4HA2, PDIA4, PIP5K1A, PLA2G3, PLCD1, POPDC3, PRSS16, RCAN1, RFPL2, RGS2, RNASE4, SAYSD1, SDF2L1, SEC24D, SEL1L,
SERPINH1, SH3BGR, SLC1A4, SLC5A3, SLC7A11, SNAP23, ST3GAL5, STYK1, TES, TMED7, TSPYL2, TUBA3C, TUBA4B, ULBP2, UNKL, VLDLR, WIPI1, ZNF10, ZNF165, ZNF227, ZNF230, ZNF277, ZNF350, ZNF419, ZSWIM1

Decreased expression (99):
- ACKR3 (atypical chemokine receptor 3)
- ANKRD36B (ankyrin repeat domain 36B)
- ASTE1 (asteroid structure-specific endonuclease 1)
- AXIN1 (axin 1)
- BAHCC1 (BAH domain and coiled-coil containing 1)
- BIK (BCL2 interacting killer)
- CALHM2 (calcium homeostasis modulator family member 2)
- CAMTA1 (calmodulin binding transcription activator 1)
- CBFA2T3 (CBFA2/RUNX1 partner transcriptional co-repressor 3)
- CCDC51 (coiled-coil domain containing 51)
- CCDC88C (coiled-coil and HOOK domain protein 88C)
- CDR2L (cerebellar degeneration related protein 2 like)
- CDT1 (chromatin licensing and DNA replication factor 1)
- CEP76 (centrosomal protein 76)
- CFAP44 (cilia and flagella associated protein 44)
- CIAO3 (cytosolic iron-sulfur assembly component 3)
- CLCN2 (chloride voltage-gated channel 2)
- COA7 (cytochrome c oxidase assembly factor 7)
- CORO1A (coronin 1A)
- CSTF3 (cleavage stimulation factor subunit 3)
- CYP1A1 (cytochrome P450 family 1 subfamily A member 1)
- DTL (denticleless E3 ubiquitin protein ligase adapter)
- DVL1 (dishevelled segment polarity protein 1)
- EGR3 (early growth response 3)
- ERN2 (endoplasmic reticulum to nucleus signaling 2)
- ESRP2 (epithelial splicing regulatory protein 2)
- FAM86B1 (family with sequence similarity 86 member B1 (gene/pseudogene))
- FKBP5 (FKBP prolyl isomerase 5)
- FSD1 (fibronectin type III and SPRY domain containing 1)
- GALT (galactose-1-phosphate uridylyltransferase)
- GFPT2 (glutamine--fructose-6-phosphate transaminase 2)
- GPR19 (G protein-coupled receptor 19)
- GPRC5C (G protein-coupled receptor class C group 5 member C)
- H4C4 (H4 clustered histone 4)
- HOXC11 (homeobox C11)
- HSPBAP1 (HSPB1 associated protein 1)
- ID1 (inhibitor of DNA binding 1)
- IER2 (immediate early response 2)
- IL17RB (interleukin 17 receptor B)
- IRF2BP1 (interferon regulatory factor 2 binding protein 1)
- JUN (Jun proto-oncogene, AP-1 transcription factor subunit)
- KCNN4 (potassium calcium-activated channel subfamily N member 4)
- KLF10 (KLF transcription factor 10)
- KLF11 (KLF transcription factor 11)
- KLF7 (KLF transcription factor 7)
- LINC00115 (long independently transcribed non-coding RNA 115)
- LINC00339 (long independently transcribed non-coding RNA 339)
- LRFN4 (leucine rich repeat and fibronectin type III domain containing 4)
- LSM2 (LSM2 homolog, U6 small nuclear RNA and mRNA degradation associated)
- MATK (megakaryocyte-associated tyrosine kinase)
- MNX1 (motor neuron and pancreas homeobox 1)
- MOCS3 (molybdenum cofactor synthesis 3)
- MRM1 (mitochondrial rRNA methyltransferase 1)
- MYC (MYC proto-oncogene, bHLH transcription factor)
- NFE2L3 (NFE2 like bZIP transcription factor 3)
- NFKBIA (NFKB inhibitor alpha)
- NUP42 (nucleoporin 42)
- NXT1 (nuclear transport factor 2 like export factor 1)
- OSGEPL1 (O-sialoglycoprotein endopeptidase like 1)
- P2RY2 (purinergic receptor P2Y2)
- PARP16 (poly(ADP-ribose) polymerase family member 16)
- PIGH (phosphatidylinositol glycan anchor biosynthesis class H)
- PIGZ (phosphatidylinositol glycan anchor biosynthesis class Z (Gwada blood group))
- PMS1 (PMS1 homolog 1, mismatch repair system component)
- PRIM1 (DNA primase subunit 1)
- PRKCD (protein kinase C delta)
- PTCD2 (pentatricopeptide repeat domain 2)
- RAD54L2 (RAD54 like 2)
- RBM14 (RNA binding motif protein 14)
- RGS16 (regulator of G protein signaling 16)
- RGS19 (regulator of G protein signaling 19)
- RHBDF2 (rhomboid 5 homolog 2)
- RHOG (ras homolog family member G)
- RIBC2 (RIB43A domain with coiled-coils 2)
- RNF25 (ring finger protein 25)
- RRS1 (regulator of ribosome synthesis 1)
- SCO2 (synthesis of cytochrome C oxidase 2)
- SETMAR (SET and mariner transposase domain methyltransferase)
- SIGIRR (single Ig and TIR domain containing)
- SLC25A28 (solute carrier family 25 member 28)
- SLC68A1 (solute carrier family 68 member 1)
- SMAD7 (SMAD family member 7)
- SPATA2L (spermatogenesis associated 2 like)
- SYTL2 (synaptotagmin like 2)
- TAF4B (TATA-box binding protein associated factor 4b)
- TFRC (transferrin receptor)
- TIPIN (TIMELESS interacting protein)
- TNFRSF12A (TNF receptor superfamily member 12A)
- TPST1 (tyrosylprotein sulfotransferase 1)
- TRMT2A (tRNA methyltransferase 2A)
- TRMU (tRNA mitochondrial 2-thiouridylase)
- TRPV1 (transient receptor potential cation channel subfamily V member 1)
- ULK1 (unc-51 like autophagy activating kinase 1)
- WDR4 (WDR4 tRNA N7-guanosine methyltransferase non-catalytic subunit)
- ZCWPW1 (zinc finger CW-type and PWWP domain containing 1)
- ZNF239 (zinc finger protein 239)
- ZNF446 (zinc finger protein 446)
- ZNF557 (zinc finger protein 557)
- ZXDC (ZXD family zinc finger C)

Gene list: geldanamycin-5225
